Gene set: APBA3
Organism: Homo sapiens
Source: Harmonizome dataset CM4AI KOLF21J CRISPRi Gene Perturbation Atlas
Set type: gene perturbation
Association: gene-gene perturbation associations by differential expression of gene A following perturbation of gene B
Measurement: gene expression by RNA-seq
amyloid beta (A4) precursor protein-binding, family A, member 3. The protein encoded by this gene is a member of the X11 protein family. It is an adapter protein that interacts with the Alzheimer's disease amyloid precursor protein. This gene product is believed to be involved in signal transduction processes. This gene is a candidate gene for Alzheimer's disease. [provided by RefSeq, Jul 2008] (NCBI Entrez Gene Database, 9546)

Increased expression (234):
ATP13A4, COX7B2, CLCNKA, DDN, ZCCHC12, RHCG, SPI1, MGAT4D, DRP2, OAZ3, ZNF534, PCDHA7, P2RY2, ANKRD33, SLC46A3, BTNL2, ACKR1, ENTHD1, C1QTNF9, UTS2R, ADH4, RIIAD1, SMIM5, CCN6, LOC107986837,
PPP1R27, EPHA5, ITGA10, FGF20, PRELP, LEP, ERAP2, TMEM217, METTL21C, VWA5B2, TWIST1, DSPP, UCN, IMPG1, TMPRSS11E, SBK3, RAX, SLC39A12, BMP3, LRRC10B, TNFRSF4, RGPD4, SLC28A3, NMUR1, ABCG5,
SPDYE11, PECAM1, SPRR2G, SLC23A3, FETUB, CCNB3, SP7, SSTR1, GPR151, SLC5A9, LRTM3, TMEM273, H2BC3, DERPC, H1-6, GBP1, ST6GALNAC1, ST6GALNAC2, FRG2C, H1-8, GSG1L2, SPATA31G1, SPATA31H1, LINC02268, H2BK1,
LOC124903372, GNG5B, OR52P1, LHFPL7, PKD2L1, CEACAM4, SMLR1, DMBX1, SCRT2, NPIPB9, LOC124906892, PCDHB10, ACTL10, COX7A1, SLC22A16, TLR6, PGA5, TNFSF8, PROZ, OR1C1, ASB9, TAF1L, OR7D2, RNF183, WDR93,
MCEMP1, GTF2A1L, CCL27, C8B, GP1BB, SMYD1, AGR2, GLYATL3, TBC1D21, LHX2, LRCOL1, SUN3, TECRL, MAEL, SCN3A, PSG8, RBBP8NL, OR56B4, AQP1, IGFBP7, KCNA6, COL17A1, KCNN4, MUC13, PCDHGA4,
CPA2, SLC6A13, TRADD, F2RL3, PRM1, RNASE11, POU1F1, MAP3K19, CLRN1, UBQLNL, GPR12, CHIT1, ACCSL, CETP, TEX36, GPRC5A, UPK1B, AHSG, GOLGA8J, NKPD1, LRRC24, TGM6, OR14A2, DCST1, PRG2,
NLRP14, ART1, DBH, MNX1, PCDHB1, NNMT, MYADML2, SPNS3, PCDHAC2, MEIS1, DMRTC1, TMPRSS13, LAMA4, FMO3, EDAR, MIPEP, RASSF9, PATZ1, EFTUD2, QSOX1, SLC13A5, PRDM1, METTL1, SMN2, SLC38A2,
STAU2, TOPORS, GLT6D1, SIDT2, MARCHF3, GPR75-ASB3, NPAS2, OTOGL, ENTPD7, SEMA4D, RAB40A, SP140, ATOH7, MAMLD1, RPL3L, ZFP91, SPRED1, KCTD1, LNPEP, SULT1A1, SNRNP27, MRPL38, HK2, ASCC3, DEPDC5,
CBLC, ZNF878, SRM, RARB, CDKL4, FEZF1, JAG1, MED27, DYNC1I2, ROBO1, INPP5B, CHD1, MVP, LARP4, CWC22, ANG, VWA8, SACK1H, SLIT2, HDAC3, DNAJA2, INF2, UROD, APTX, ADAMTS13,
MARCHF10, C8orf76, PXN, FHIP1A, PSMD12, SPDYE17, CCPG1, AKAP13, HNRNPH1

Decreased expression (126):
- LRRC26 (leucine rich repeat containing 26)
- DNAH10 (dynein axonemal heavy chain 10)
- HSD17B13 (hydroxysteroid 17-beta dehydrogenase 13)
- OR2A42 (olfactory receptor family 2 subfamily A member 42)
- AKAP14 (A-kinase anchoring protein 14)
- RASD1 (ras related dexamethasone induced 1)
- CELA2B (chymotrypsin like elastase 2B)
- TIGD2 (tigger transposable element derived 2)
- FLT4 (fms related receptor tyrosine kinase 4)
- IL4R (interleukin 4 receptor)
- FTH1 (ferritin heavy chain 1)
- PRDM16 (PR/SET domain 16)
- LVRN (laeverin)
- GPR78 (G protein-coupled receptor 78)
- SLC49A3 (solute carrier family 49 member 3)
- CTXND1 (cortexin domain containing 1)
- WFDC13 (WAP four-disulfide core domain 13)
- GALNT9 (polypeptide N-acetylgalactosaminyltransferase 9)
- SYTL4 (synaptotagmin like 4)
- OR14A16 (olfactory receptor family 14 subfamily A member 16)
- MAP3K7CL (MAP3K7 C-terminal like)
- SLC23A1 (solute carrier family 23 member 1)
- MAGIX (MAGI family member, X-linked)
- SLC22A8 (solute carrier family 22 member 8)
- DDTL (D-dopachrome tautomerase like)
- MAP3K4-AS1 (MAP3K4 antisense RNA 1)
- OR2AT4 (olfactory receptor family 2 subfamily AT member 4)
- ULBP3 (UL16 binding protein 3)
- CCR6 (C-C motif chemokine receptor 6)
- IRF8 (interferon regulatory factor 8)
- VIT (vitrin)
- GNGT2 (G protein subunit gamma transducin 2)
- ZFP57 (ZFP57 zinc finger protein)
- RTL5 (retrotransposon Gag like 5)
- C9orf43 (chromosome 9 open reading frame 43)
- HPX (hemopexin)
- TBXA2R (thromboxane A2 receptor)
- KLF1 (KLF transcription factor 1)
- SFRP4 (secreted frizzled related protein 4)
- TMEM132D (transmembrane protein 132D)
- GPR68 (G protein-coupled receptor 68)
- SLC38A8 (solute carrier family 38 member 8)
- SLC25A34 (solute carrier family 25 member 34)
- MAMSTR (MEF2 activating motif and SAP domain containing transcriptional regulator)
- RDH12 (retinol dehydrogenase 12)
- IFT52 (intraflagellar transport 52)
- NUAK2 (NUAK family kinase 2)
- TMEM267 (transmembrane protein 267)
- MOSPD3 (motile sperm domain containing 3)
- CNOT2 (CCR4-NOT transcription complex subunit 2)
- USP18 (ubiquitin specific peptidase 18)
- ZNF468 (zinc finger protein 468)
- CCSER1 (coiled-coil serine rich protein 1)
- DXO (decapping exoribonuclease)
- RTN1 (reticulon 1)
- MUL1 (mitochondrial E3 ubiquitin protein ligase 1)
- RASSF3 (Ras association domain family member 3)
- CAPN5 (calpain 5)
- SRP14 (signal recognition particle 14)
- RNF139 (ring finger protein 139)
- LEMD2 (LEM domain nuclear envelope protein 2)
- PA2G4 (proliferation-associated 2G4)
- DOC2B (double C2 domain beta)
- NLGN2 (neuroligin 2)
- PCDHGA1 (protocadherin gamma subfamily A, 1)
- PSPN (persephin)
- IFI16 (interferon gamma inducible protein 16)
- EIF2S2 (eukaryotic translation initiation factor 2 subunit beta)
- SPDYE16 (speedy/RINGO cell cycle regulator family member E16)
- PRPH2 (peripherin 2)
- SERPINE1 (serpin family E member 1)
- TBPL1 (TATA-box binding protein like 1)
- RPS23 (ribosomal protein S23)
- EGR1 (early growth response 1)
- KCNAB1 (potassium voltage-gated channel subfamily A regulatory beta subunit 1)
- SHISAL2A (shisa like 2A)
- PNLIPRP2 (pancreatic lipase related protein 2 (gene/pseudogene))
- SLITRK4 (SLIT and NTRK like family member 4)
- PELI1 (pellino E3 ubiquitin protein ligase 1)
- MMP15 (matrix metallopeptidase 15)
- USHBP1 (USH1 protein network component harmonin binding protein 1)
- KTN1 (kinectin 1)
- CLCN2 (chloride voltage-gated channel 2)
- C10orf143 (chromosome 10 open reading frame 143)
- FAM131B (family with sequence similarity 131 member B)
- COL13A1 (collagen type XIII alpha 1 chain)
- C1orf202 (chromosome 1 open reading frame 202)
- ABCB4 (ATP binding cassette subfamily B member 4)
- TCFL5 (transcription factor like 5)
- NDUFS5 (NADH:ubiquinone oxidoreductase subunit S5)
- INKA1 (inka box actin regulator 1)
- DRC3 (dynein regulatory complex subunit 3)
- CHCHD4 (coiled-coil-helix-coiled-coil-helix domain containing 4)
- BMERB1 (bMERB domain containing 1)
- PLEKHA7 (pleckstrin homology domain containing A7)
- TLR2 (toll like receptor 2)
- C8orf33 (chromosome 8 open reading frame 33)
- ACAT2 (acetyl-CoA acetyltransferase 2)
- METTL5 (methyltransferase 5, N6-adenosine)
- TMEM147 (transmembrane protein 147)
- APBA3 (amyloid beta precursor protein binding family A member 3)
- SNRNP48 (small nuclear ribonucleoprotein U11/U12 subunit 48)
- DNAAF9 (dynein axonemal assembly factor 9)
- SCD5 (stearoyl-CoA desaturase 5)
- IQGAP2 (IQ motif containing GTPase activating protein 2)
- ARL16 (ARF like GTPase 16)
- TGIF1 (TGFB induced factor homeobox 1)
- KBTBD11 (kelch repeat and BTB domain containing 11)
- ZNF142 (zinc finger protein 142)
- IGFBP3 (insulin like growth factor binding protein 3)
- KLK8 (kallikrein related peptidase 8)
- SLC30A5 (solute carrier family 30 member 5)
- MTFR1L (mitochondrial fission regulator 1 like)
- GLMP (glycosylated lysosomal membrane protein)
- ZNF43 (zinc finger protein 43)
- REXO1 (RNA exonuclease 1 homolog)
- IBTK (inhibitor of Bruton tyrosine kinase)
- PSMG1 (proteasome assembly chaperone 1)
- PSMB2 (proteasome 20S subunit beta 2)
- TOPBP1 (DNA topoisomerase II binding protein 1)
- WDR74 (WD repeat domain 74)
- CHAC1 (ChaC glutathione specific gamma-glutamylcyclotransferase 1)
- RPL14 (ribosomal protein L14)
- CCDC82 (coiled-coil domain containing 82)
- RBP7 (retinol binding protein 7)
- EDC3 (enhancer of mRNA decapping 3)
